Organism: Rattus norvegicus
Source: Enrichr library DrugMatrix
Set type: genes differentially expressed in rat or human cells and tissues after a compound
Resource: https://ntp.niehs.nih.gov/drugmatrix/

Up-regulated or higher (295):
Ube2b Sigmar1 Fbp1 Slco2b1 Ubl3 Depp1 Fabp7 Spcs3 Mgat1 Papss1 Acadvl Lgals3 Atp5mc2 Abcb11 Cxcl12 Bsg Hao2 Hp Dapk1 Pgrmc1 Itih3 Tubb5 Nlgn2 Ece1 Gpnmb
Sptbn1 C3 F10 Prph Hprt1 Txndc15 Fzd5 Rbis C1qc Rab17 Slc6a13 Rps15 Ibsp Rpsa Pmvk Psmd2 Azgp1 Aadat C1qa Calm3 Psmb3 C1qb Srsf11 Mgst1 S100a9
Mmp2 Os9 Acads Dnajc3 Acss2 Pbld1 Ctbp1 Itih4 Srd5a1 C1s Psme2 Hmga2 Zfand6 Tmem176a Irf1 Vdac2 Slc25a10 C2 Slc27a2 C4bpb RGD1564906 Osgin1 Nqo1 Asgr2 Serpina3m
Pdia5 Fmo5 Alas2 Sec11a Sparc Ly86 Pitpnb Copz1 Hmgcs1 Anpep Sert1 Avpr1a Psme1 Pon1 Swi5 Serpina3n Irf7 Fth1 Jak3 Mgat3 Sypl1 Mtarc2 Sorbs2 Ctdsp1 Mvd
Slc16a1 Abcc6 Fgb Maob Fdft1 Sod1 Icam1 Cyp51 Rab11a C9 Ugdh Id3 Tm4sf4 Akap4 Stat3 Comt Rpl39 Chmp5 Vtn Gcgr Wdr83os Copb2 Serp1 Rack1 Ca3
Msmo1 Nipsnap3a Adamtsl4 Serping1 Dhtkd1 Nherf1 Litaf Ammecr1l Sf3b2 Cavin3 Gjb1 Sdf2l1 Apoc1 Tmt1a Septin9 Copa Glul Tacr1 Smpd1 Stk10 Ip6k1 Canx Cops4 Slc38a3 Orm1
Cyp2a2 Ctsf C4bpa Usp18 Tgm2 Cebpd Sult2a1 A2m Tagln2 Cd14 Uso1 Lrp1 Cp Srsf5 Smim14 Atp5f1a Rpl10 Smad5 Hck Pklr Cd53 Tyrobp Cox7b Acsl3 Lcn2
Calm2 Vmp1 Arf4 Sdcbp Rmnd5a Inhbe Hadh Pnrc1 Oas1k Pacc1 Acaa1b Stap2 Abcb6 Clta Arf5 Pccb Cltc RT1-Da Slc22a7 Cxcl9 Pigr P4hb Popdc2 Alad Serpina11
Pgam1 Klkb1 Rida Cib1 Fabp1 Cpn1 Pgrmc2 Pcolce Tm9sf2 Lsr Csrp1 Serpina10 Plcg1 Aif1 Faap24 Emc2 Htra1 Scarb1 Adora3 Spp2 Srrm2 Gne Plac8 Emc3 Hpn
Zfp36l1 Abhd2 Hadhb Tram1 Cpt1a Cdh1 Tent2 Cfi Glyr1 Kat2b Tprg1l Tpt1 Slpi Cd74 Upb1 Gadd45a Arap1 Tnfrsf9 Fkbp1a Lbp Aspg Plekhb1 Rpl6 Asgr1 Lamtor4
Mst1 Lyz2 Fgfr2 Erp29 Ccl6 Arhgap8 Cyp2c22 Hexa Pdia4 Sc5d Sec11c Ube2l6 Akt1 Psmb10 RGD1309362 Tmem150a Cxcl1 Apoe Nedd4l Isyna1 Ctsc Grn Tubb4b Mal2 Pdia3
Fbxw5 Hnrnpm Mlycd Tmem135 Phb2 Mrfap1 Cnpy3 Ebpl P2ry2 Npc2 Acox1 Ppp1cb Akr1a1 Dpyd Fads1 Dram2 Ap2m1 Lgals3bp Myh9 Snx3

Down-regulated or lower (305):
Sds, Slc22a18, Stmp1, Micos10, Ndufs7, Atp5f1d, Ubl4a, Cpb2, Rps20, Perp, Ces1c, Adhfe1, Tfrc, Atp5mc3, Aldh6a1, Alb, Tsc22d1, Mrpl18, Atp5pb, Grpel1, Rps10, Bckdhb, Atp5f1c, Fahd2a, Eif2s2,
Rpl32, Cycs, Pemt, Echs1, Snrnp25, Tat, Sccpdh, Cyp2e1, Ndufa5, RGD1561181, Stac3, Acadm, Uox, Dpys, Hrg, Oaf, Fmo3, Vps51, Cmbl, Adi1, Pgcka1, Tsku, Eif5, Ppif, Psma6,
Cela1, Ppp2r1b, Mrpl15, Atp5mc1, Cideb, Nfatc4, Tgoln2, Hal, Glod5, Wfdc2, Mrps33, Slc7a9, Plau, Map2k5, Serpini2, Tmem50a, Clpx, Jade1, Dmgdh, Pxmp2, Ugp2, Ccdc47, Nme3, Fam98a, Slc37a4,
Rnls, Gemin6, Stbd1, Qprt, Sumo3, Cyp1a2, Prodh2, Ptgr1, Gclm, Mrpl42, HSD3B, Btf3, Stard10, Cisd1, Rps3a, Fh, Ndufs2, Nit2, Selenop, Slc25a3, Mdh2, Cyp3a18, Abi1, Pah, Dhrs1,
Ndufb8, Rps6, Anapc5, Mbl1, Eif3g, Bzw1, Nfib, Acaa2, Acly, Macrod1, Gnpnat1, Tmem14c, Mxd4, Pttg1ip, Fmo1, Acsl4, Fah, Mif, Asic3, Hikeshi, Vps29, Pck1, Trnt1, Marchf6, Baat,
Mat1a, Rpl18, Kmo, Lamp2, Pon2, Gstt3, Ndufa3, Dnajc15, Sdhd, Ndufv2, Slc2a2, Npm1, Vkorc1, Cdc50a, Prdx2, Psmd12, Cd302, Mrps35, Hspe1, Ttn, Tmem126a, Mrpl43, Ppa1, Nrep, Park7,
Rcbtb2, Hspa8, Katnbl1, Ftcd, Rrp7a, Gnmt, Slc40a1, Khk, Lcat, Acta2, Otc, Kynu, SULT1C1, Fetub, Apoa1, Wbp1l, Hacl1, Slc25a30, Gstm1, Gsta3, Gchfr, Pfkfb1, Ndufb11, Atp5mf, Cldn3, C1h11orf58,
Lamtor2, Trap1, Gamt, Kdelr2, Sar1b, Dgat2, Gbe1, Tln2, Ndufb7, Uqcrh, Klf9, Osbpl9, Psmd4, Rpl35a, As3mt, Cept1, Hspb8, Ephx2, Mrpl27, Rnasek, Timm23, Psmc1, Cops9, Herpud1, Coa5,
Atp5po, Acat1, Cth, Sec23b, LOC685548, Akr1c14, Rpl23, Tmbim6, Atraid, Hsd17b2, Kcna2, Etfb, Apcs, Ndufb5, Peli1, Acox2, Desi2, Enpp2, Banf1, Fcgrt, Lman1, Pten, Ugt2b15, Nnt, RGD1565889,
Hmgn1, G6pc1, Cdo1, Urah, Grhpr, Cdc42, Serpina3c, Vamp4, Mrps5, Fasn, Eef1g, Abhd8, Ethe1, Rps19, Pgap6, Rps17, Prdx1, Papss2, Akr7a3, Eef1b2, C5h1orf210, Cyp2c11, Cbr4, Tmem205, Dek,
Ccs, Atp6ap2, Psmg1, Ang, G0s2, Auh, Ghdc, Ltap1, Rarres2, Prodh1, Insig2, Naxe, Adh1c, Ak3, Inmt, Ndufaf7, Psma4, Tcp1, Rnase4, Crem, LOC120101643, Gsta2, RGD1563521, Isca2, Uqcrc2,
Tmem256, Ldhal1, Nr1h3, Slc25a25, Mrpl16, Use1, Cyb5a, Sdhb, Lias, Bud31, Aldh3a2, Snw1, Bkgd, Ndufa10l1, LOC679725, Cyp3a23-3a1, Ivns1abp, Slc10a1, Creg1, Tmed9, Mrpl11, Hsd17b6, Serpind1, Rps11, Nob1,
Ephx1, Mtch2, Etf1, Gc

Set: Manganese (II) Chloride-700 mg/kg in Water-Rat-Liver-1d
